Gene set: CPC004 MCF7 6H-testosterone-10.0
Species: Homo sapiens
Database: Enrichr library LINCS L1000 Chem Pert
Set type: genes differentially expressed after treatment with a drug or compound
Resource: https://clue.io/

Up-regulated or higher (21):
- PPIC (peptidylprolyl isomerase C)
- DICER1 (dicer 1, ribonuclease III)
- EXT1 (exostosin glycosyltransferase 1)
- FGA (fibrinogen alpha chain)
- HTR3A (5-hydroxytryptamine receptor 3A)
- PIP4K2A (phosphatidylinositol-5-phosphate 4-kinase type 2 alpha)
- TBC1D1 (TBC1 domain family member 1)
- FOXM1 (forkhead box M1)
- IGF1R (insulin like growth factor 1 receptor)
- DBI (diazepam binding inhibitor, acyl-CoA binding protein)
- DDX31 (DEAD-box helicase 31)
- EI24 (EI24 autophagy associated transmembrane protein)
- DKFZP434A062 (uncharacterized LOC26102)
- KDM4B (lysine demethylase 4B)
- GOLGA2 (golgin A2)
- GRB7 (growth factor receptor bound protein 7)
- COCH (cochlin)
- UCP3 (uncoupling protein 3)
- NRG1 (neuregulin 1)
- PTPN21 (protein tyrosine phosphatase non-receptor type 21)
- CD44 (CD44 molecule (IN blood group))

Down-regulated or lower (17):
ACRV1, ACSF2, C6orf62, CCNH, CHRNG, DUSP10, EIF1B, EPB41L1, GJA1, GP9, IFNA2, QTGAL, ZSCAN18, ZSCAN2, ZSCAN5A, ZSWIM1, ZWILCH
